Organism: Homo sapiens
Source: Enrichr library Sciplex Drug Perturbation Signatures 2025
Set type: genes differentially expressed after treatment with a drug or compound
Resource: https://jaspar.elixir.no/

Up-regulated or higher (499):
ABR, ACADVL, ACSL3, ACTG1, ACTN4, ADAM15, ADAM9, ADISSP, ADPGK, AFF4, AGO2, AGPAT5, AGR2, AHNAK, AKR1B10, AKR1C2, ALDH18A1, ALDH1A1, ALDH3A1, ALDH3A2, ALDH3B1, AMN1, ANKRD28, ANLN, ANO10,
ANP32B, ANXA1, AP2S1, AP3B1, APLP1, APLP2, AREG, ARHGAP11B, ARPC3, ASPH, ASTN2, ASXL2, ATAD2, ATG2B, ATG7, ATP2A2, ATP2B1, ATP5F1B, ATP8B1, AUP1, B4GALT4, BAX, BAZ1B, BIRC5, BLVRB,
BMS1, BRK1, BSG, CA12, CACNA2D1, CADM1, CALR, CANX, CAP1, CAPNS1, CAPRIN2, CASK, CASP2, CAV1, CCDC88A, CCT3, CCT5, CD109, CEACAM6, CEMIP, CENPE, CENPF, CENPP, CEP128, CEP20,
CFH, CHD4, CKAP4, CKAP5, CLASP1, CLDN2, CLPTM1, CLSTN1, CLU, CNOT1, CNOT4, COL5A2, COMMD10, CORO1B, COX5B, COX6A1, COXFA4, CPLX2, CPNE1, CPSF2, CRTC3, CSDE1, CSNK2A2, CST3, CTNNA1,
CTSD, CUEDC1, CXXC1, DBF4B, DCAF10, DCBLD2, DCLRE1C, DDI2, DDX56, DESI2, DHRS3, DHX15, DHX9, DIPK1A, DMXL2, DNAJA1, DNAJA3, DNAJC8, DNM2, DOCK10, DSPP, DST, E2F3, E2F7, ECHS1,
ECT2, EEF2, EFNA5, EIF1, EIF3H, EIF3J, EIF4E2, EIF5AL1, ELF3, EMC7, EMP3, ENAH, ENO1, EPDR1, ERGIC2, EXOSC1, EZH2, FAM114A1, FAM120C, FAM91A1, FANCL, FBN2, FBXL5, FBXO17, FBXO21,
FBXW8, FKBP15, FKBP1A, FKBP5, FLNA, FTH1, FTL, GALK2, GALNT10, GANAB, GAPDH, GEMIN5, GFPT1, GHDC, GNA12, GOLGB1, GPC1, GPRIN3, GPS1, GRB2, GSTP1, GTF3C1, GXYLT1, H2AZ1, H3-3B,
HCFC1, HEATR1, HECTD1, HECW1, HELB, HELLS, HMGB1, HMMR, HNRNPA2B1, HNRNPA3, HSP90AA1, HSP90AB1, HSP90B1, HSPA5, HSPD1, HSPH1, HUWE1, IGF2BP1, IGSF1, IL6ST, IMMT, IPO9, IQGAP1, IRS1, IRS2,
ITFG2, KANSL1, KAT6A, KCTD1, KDELR1, KIF11, KIF18A, KIF18B, KIF4A, KLHDC10, KLHL20, KMT2A, KMT2C, KNTC1, KPNB1, KRT18, KRT8, KRT81, KTN1, LAMP1, LAMTOR4, LAPTM4A, LARP1, LARP4B, LARS2,
LBR, LDHA, LDLR, LMAN2, LMNA, LMTK2, LPP, LRP5, LRP6, LRPAP1, MAFG, MAP3K5, MAP3K9, MAP4, MAP4K3, MARK2, MBNL1, MBTD1, MCM4, MED13L, MEIS2, METTL2A, MGST1, MKI67, MLEC,
MRPL13, MRPS34, MRPS35, MRTFA, MSN, MTDH, MTOR, MTREX, MUSK, MYO1B, MYO9A, NAA38, NACC2, NAP1L4, NAT10, NBEAL1, NCAPD2, NCAPG2, NEIL3, NHP2, NOP58, NR3C1, NRCAM, NRP2, NUB1,
NUCKS1, NUMBL, NUP107, NUP153, NUSAP1, OAZ1, ORAI2, OS9, P3H4, P4HB, PAFAH1B1, PALB2, PAPOLA, PARK7, PARP1, PARPBP, PAWR, PBK, PCDH9, PCGF5, PCM1, PCSK7, PCYOX1, PDIA3, PDIA6,
PDLIM5, PEAK1, PER2, PERP, PFN1, PHACTR4, PHAX, PHF19, PHGDH, PIAS1, PIGO, PIR, PKP4, PLEC, PLIN3, PLP2, PM20D1, POLE2, POLG2, POLK, PON2, POTEF, PPP1R21, PPP2R2D, PPP3CA,
PPP5C, PPRC1, PRKDC, PRNP, PROS1, PRPF8, PRR11, PRRC2B, PSMA5, PSMD11, PSMD8, PSMG2, PTBP3, PTMA, PTPN14, PTPN4, PXDN, PYGB, RAB10, RAB33B, RAD21, RALGAPA1, RBBP6, RBBP7, RBM33,
RBPJ, RFWD3, RNASE3, RNF138, RNF213, RNF4, RPL15, RPL18, RPL30, RPL31, RPL37A, RPL38, RPL4, RPL7A, RPL8, RPLP0, RPLP1, RPS11, RPS16, RPS18, RPS19, RPS2, RPS21, RPS23, RPS29,
RPS3, RPS6, RPS6KA3, RPS9, RRBP1, RRM1, RSRC1, S100A10, SBNO1, SCAF8, SCD, SCRN1, SDC1, SEC23A, SEC31A, SEC62, SERF2, SERPINB1, SET, SF3A3, SFTPA2, SFXN1, SHARPIN, SIK3, SLC12A2,
SLC12A6, SLC27A2, SLC35B4, SLC3A2, SLC7A11, SLC7A5, SMARCE1, SMC4, SMIM44, SMNDC1, SMYD3, SMYD4, SNRPA, SNRPB, SNRPE, SNTB2, SNX8, SPATS2, SPG11, SPOPL, SRPK1, SRRM2, SRRT, SRSF10, ST3GAL5,
STAT1, STAU1, STT3B, SUPT5H, TAF3, TAGLN2, TALDO1, TAOK1, TAX1BP1, TBC1D1, TERF2, TGIF1, TIAL1, TKT, TLE1, TLN1, TM4SF4, TM9SF2, TMBIM6, TMCO1, TMED3, TMPO, TMSB4X, TNFRSF10A, TNKS2,
TNPO1, TNS4, TOB1, TOMM40, TOP2A, TPI1, TPM3, TPX2, TRAM1, TRIM28, TTC23, TTF1, TUBA1B, TUBB, UACA, UBB, UBE2E1, UBE2L3, UBL3, UBL4A, UBTF, UBXN2A, UCHL1, USP13, USP34,
USP8, UTP4, UTRN, VAC14, VCL, VCP, VOPP1, VPS13C, WAC, WASL, WWP2, WWTR1, XPO1, YME1L1, YWHAB, YWHAE, YWHAG, YWHAQ, ZC3H13, ZMYM4, ZMYND8, ZNF652, ZNF704, ZNRF3

Down-regulated or lower (500):
ABCC3, ABHD3, ACBD3, ACBD6, ACYP2, ADCY9, ADGRA3, AFF1, AHCYL1, AHCYL2, AHNAK2, AIFM2, AKAP12, AKAP13, AKT3, ANAPC5, ANK3, ANKH, ANKRD13C, ANKRD44, ANTXR1, ANXA13, ANXA2, ANXA4, AP2A2,
APP, APTX, ARFGEF1, ARHGAP24, ARHGAP26, ARHGAP32, ARHGAP5, ARHGAP9, ARHGEF2, ARHGEF28, ARID1B, ARID4B, ARL15, ARL8B, ASAP1, ATAD2B, ATE1, ATP1B3, ATP9A, ATXN1, ATXN10, ATXN7L1, AUH, AUTS2, AVL9,
BABAM2, BAZ2A, BCAS3, BCL2L1, BCL9L, BICC1, BIRC6, BMP6, BMPR2, BPTF, BRAF, BRD3, CACNA1D, CACNG8, CADM2, CALD1, CAMK1D, CAMKMT, CAPN2, CASTOR2, CBFA2T2, CCDC57, CCDC91, CCND3, CCNY,
CD55, CD63, CDC42BPB, CDH4, CELF1, CEP170, CEP290, CHCHD3, CHD9, CIAPIN1, CLASP2, CLTC, CLUH, CLYBL, CMIP, CNKSR3, CNNM2, CNNM4, CNTN1, CNTNAP3B, COG5, COL4A3, COL4A4, COL4A5, COMMD1,
COP1, CPSF7, CPT1A, CREB1, CREBBP, CSGALNACT1, CSNK1A1, CSTPP1, CTBP2, CTCF, CTIF, CTNNA2, CTSB, CTTNBP2NL, CUX1, CYB5B, CYRIB, DAPK1, DCAF5, DCTN2, DHX57, DIAPH2, DIP2B, DNAAF9, DNMBP,
DNMT3A, DOCK4, DOCK5, DSCAM, DUSP16, EAPP, EBF1, EGFR, EHBP1, EIF4G3, ELMO1, EML2, EPHX1, EPRS1, EPS8, ERC2, ERGIC1, ETFA, ETV6, EVA1C, EXOC4, EXOC6, EXOC6B, FAF2, FAM13A,
FAM222B, FAT1, FBXL17, FBXL2, FBXL20, FCGBP, FER, FGB, FGD4, FGD6, FGF13, FGFR1, FHIT, FHL2, FILIP1, FLNB, FMNL2, FNDC3A, FNDC3B, FOXJ3, FRA10AC1, FRMD3, FRYL, FTO, FYCO1,
FZR1, GABRB3, GATAD2A, GATD1, GBE1, GIPC1, GLIS3, GMDS, GPCPD1, GPHN, GPRC5A, GRAMD1A, GRAMD1B, GRIPAP1, GRK5, GSPT1, HEATR5A, HELZ, HIBADH, HIP1, HIPK3, IGF1R, IGF2BP3, IGFBP4, IL13RA1,
ILKAP, IMMP2L, INPP4B, IP6K2, ITGA3, ITGB5, ITM2C, KANK1, KATNIP, KDM3B, KDM5B, KIF13A, KIFC3, KSR1, LARGE1, LARP4, LCOR, LDLRAD4, LGALS12, LGR4, LHFPL2, LMAN1, LOC112694756, LPAR1, LPGAT1,
LRBA, LRMDA, LRRFIP2, LTBR, MACROD2, MAGI2, MAP2K2, MAP4K4, MAPKAP1, MARK3, MCU, MDM2, MDN1, MED13, MEF2A, MEGF9, MELTF, MFF, MICU1, MINDY2, MITF, MKLN1, MMD, MNAT1, MORC4,
MORF4L1, MOSMO, MRTFB, MTHFD1L, MTMR12, MTUS1, MUC5B, MVP, MYO10, MYO18A, MYO1D, MYO1E, MYOF, N4BP2L2, NBAS, NBEA, NCEH1, NCOA3, NCOR1, NEDD4L, NEMF, NFAT5, NFATC2IP, NFE2L2, NFIB,
NIBAN2, NINL, NKAIN3, NPEPPS, NPLOC4, NPRL3, NR1D2, NR2C2, NR2F2, NRAS, NRDE2, NRG1, NRP1, NSRP1, NT5C2, NUDCD3, OLA1, OPHN1, ORC5, OSBPL10, OSBPL3, OSMR, PACS1, PAPPA, PAQR5,
PARD3B, PARP6, PCDHB16, PCED1B, PCSK5, PDE10A, PDE4D, PDHX, PDIA5, PDK4, PDS5A, PHC3, PHF3, PICALM, PIGU, PIKFYVE, PILRA, PITRM1, PLAUR, PLCB4, PLCE1, PLEKHA6, PLEKHA7, PPHLN1, PPIB,
PPME1, PPP1R12B, PPP1R13B, PPP2R5E, PPP4R1, PRDX1, PRELID2, PRG2, PRKD2, PRPF38B, PRR12, PRSS23, PSD3, PTBP2, PTGR1, PTK2, PTP4A1, PTPN12, PTPN3, PTPRG, PUM1, PUM2, R3HCC1L, R3HDM1, RAB1A,
RAB3GAP2, RAB6A, RABGAP1L, RALGAPB, RAP1B, RAPGEF1, RASA2, RASAL2, RB1, RBL2, RBM20, RBM23, RBM39, RBM47, RBM5, RBMS2, RBPMS, RDX, RFX7, RHEB, RHOBTB1, RHPN2, RIC1, RICTOR, RILPL1,
RNF10, RNF103-CHMP3, RNF115, RNF19A, RNF216, RNF38, RORA, RPL35, RPS20, RPS4X, RPS6KB1, RPTOR, RREB1, RUFY2, RUNDC1, S100A6, SCFD1, SELENOS, SERINC5, SERPINE1, SETD2, SETD5, SF3B1, SGMS1, SHANK2,
SHLD2, SHTN1, SIDT1, SINHCAF, SLC16A4, SLC23A1, SLC25A32, SLC35F3, SLC38A1, SLC39A11, SLC6A4, SLIT3, SMAD3, SMARCAD1, SMG6, SMU1, SNX29, SNX9, SOS1, SPIDR, SPNS1, SQSTM1, SREBF2, SRGAP1, SRPK2,
SSH2, ST6GAL2, STK10, STK38, STK39, STRN3, STX8, SYAP1, SYT17, TACC2, TASOR2, TBC1D8, TBL1X, TCEA1, TEAD1, TENM3, TGFBI, THOC2, THRB, THSD4, THSD7A, TM4SF20, TMEM164, TNFRSF10B, TNPO3,
TNRC6B, TOM1L1, TOP6BL, TP53, TRAF3, TRAK1, TRPC4AP, TRRAP, TTC28, TTC39C, TTC7A, TUBA1C, TUT4, UBE2D2, UBE2H, UBE2K, UBR3, UBXN7, UGGT1, USP33, USP37, USP53, VDAC1, VMP1, VPS54,
VSIG10, VTI1A, WDR12, WDR83OS, WRN, WSB1, WWC1, WWOX, WWP1, YTHDF3, ZBTB1, ZBTB20, ZC3H3, ZCCHC8, ZDHHC9, ZFAND6, ZFX, ZFYVE16, ZKSCAN1, ZNF146, ZNF280D, ZNF638, ZP3, ZSWIM6, ZYG11B

Set: A549 RG108 10UM 24H
